Gene list: chlorpromazine-1055
Species: Homo sapiens
Database: Enrichr library Old CMAP
Set type: genes differentially expressed after treatment with a drug or compound
Resource: http://www.broadinstitute.org/cmap/

Up-regulated or higher (100):
ABAT ABHD17B ABHD2 ACVR2B ALOX12P2 ANK3 ATF3 BLVRA BZW2 C1orf35 CCDC93 CCNK CDK1 CENPN CSAD CWC25 CYFIP2 CYP20A1 DNAJB4 DNAJC16 DNMT3A EHMT2 ELOVL4 EPS8L1 ETHE1
FAM53B FARS2 FEM1C FOSL1 FOXJ3 GIT2 GNA11 GPR19 GPR87 GRB10 GSTM2 H2AC14 HLA-F HPS1 INCENP INPP4A INSR JADE3 KAT8 KCNJ3 KCNK15 KCNMB4 LOC285830 MAGEH1 MAP4
MED20 MRPS12 MSH6 NEK1 NF1 NOAZFP NOTCH3 NPY5R NUDT21 NUMB NXT2 OSBP P3H4 PDK3 POT1 PPP2R3A PPP6R2 PTPRA RAB32 RAB40B RBM42 RIBC2 RNF19A RNF24 RNF31
RPAP1 SIKE1 SLC17A5 SNAPC3 SP2 SQSTM1 SS18 STAT5B STC1 STX2 SUPT20H TBC1D9B TBL1X TCF7L2 TCP11L1 TFB1M TNFRSF10B TOX4 TPGS2 TRAFD1 TRMU VEGFA VPS26C VWA8 ZBTB43

Down-regulated or lower (100):
- AKT1 (AKT serine/threonine kinase 1)
- ARRB2 (arrestin beta 2)
- ATAD2B (ATPase family AAA domain containing 2B)
- ATAD5 (ATPase family AAA domain containing 5)
- ATG2A (autophagy related 2A)
- ATXN2 (ataxin 2)
- BCAR3 (BCAR3 adaptor protein, NSP family member)
- BIRC2 (baculoviral IAP repeat containing 2)
- CDC42BPB (CDC42 binding protein kinase beta)
- CDK8 (cyclin dependent kinase 8)
- CEP170B (centrosomal protein 170B)
- CSK (C-terminal Src kinase)
- CTSC (cathepsin C)
- DDX31 (DEAD-box helicase 31)
- DHX8 (DEAH-box helicase 8)
- DIP2A (DIP2 acetate--CoA ligase A)
- DNA2 (DNA replication helicase/nuclease 2)
- DNAJC3 (DnaJ heat shock protein family (Hsp40) member C3)
- DYRK4 (dual specificity tyrosine phosphorylation regulated kinase 4)
- EHD3 (EH domain containing 3)
- ENTPD6 (ectonucleoside triphosphate diphosphohydrolase 6)
- FAM193B (family with sequence similarity 193 member B)
- FCHSD2 (FCH and double SH3 domains 2)
- FOXRED2 (FAD dependent oxidoreductase domain containing 2)
- FPGS (folylpolyglutamate synthase)
- GATAD2A (GATA zinc finger domain containing 2A)
- GLA (galactosidase alpha)
- GUF1 (GTP binding elongation factor GUF1)
- H4C3 (H4 clustered histone 3)
- HTRA1 (HtrA serine peptidase 1)
- INF2 (inverted formin 2)
- IP6K1 (inositol hexakisphosphate kinase 1)
- IRF7 (interferon regulatory factor 7)
- ITPRID2 (ITPR interacting domain containing 2)
- KLF3 (KLF transcription factor 3)
- KLHL26 (kelch like family member 26)
- KRT8P12 (keratin 8 pseudogene 12)
- LOC171220
- LRFN4 (leucine rich repeat and fibronectin type III domain containing 4)
- LRP3 (LDL receptor related protein 3)
- LYPD3 (LY6/PLAUR domain containing 3)
- MED22 (mediator complex subunit 22)
- METTL25B (methyltransferase like 25B)
- MFSD12 (major facilitator superfamily domain containing 12)
- MID1IP1 (MID1 interacting protein 1)
- MINDY3 (MINDY lysine 48 deubiquitinase 3)
- MYH9 (myosin heavy chain 9)
- MYO19 (myosin XIX)
- MYO9A (myosin IXA)
- NDEL1 (nudE neurodevelopment protein 1 like 1)
- NOL6 (nucleolar protein 6)
- NSMF (NMDA receptor synaptonuclear signaling and neuronal migration factor)
- PCSK7 (proprotein convertase subtilisin/kexin type 7)
- PHGDH (phosphoglycerate dehydrogenase)
- PIEZO1 (piezo type mechanosensitive ion channel component 1 (Er blood group))
- PILRB (paired immunoglobin like type 2 receptor beta)
- PISD (phosphatidylserine decarboxylase)
- PKD2 (polycystin 2, transient receptor potential cation channel)
- PLEKHF2 (pleckstrin homology and FYVE domain containing 2)
- POLD2 (DNA polymerase delta 2, accessory subunit)
- POMGNT1 (protein O-linked mannose N-acetylglucosaminyltransferase 1 (beta 1,2-))
- PRAF2 (PRA1 domain family member 2)
- PSME3IP1 (proteasome activator subunit 3 interacting protein 1)
- RACGAP1 (Rac GTPase activating protein 1)
- RETREG3 (reticulophagy regulator family member 3)
- RNF7 (ring finger protein 7)
- RPUSD2 (RNA pseudouridine synthase domain containing 2)
- RRN3 (RNA polymerase I transcription factor RRN3)
- S100A6 (S100 calcium binding protein A6)
- SCML1 (Scm polycomb group protein like 1)
- SECISBP2 (SECIS binding protein 2)
- SIGIRR (single Ig and TIR domain containing)
- SIRT7 (sirtuin 7)
- SLC16A2 (solute carrier family 16 member 2)
- SLC2A4RG (SLC2A4 regulator)
- SLC38A10 (solute carrier family 38 member 10)
- SLC9A1 (solute carrier family 9 member A1)
- SPAG5 (sperm associated antigen 5)
- SPANXC (SPANX family member C)
- SPATA7 (spermatogenesis associated 7)
- ST6GALNAC2 (ST6 N-acetylgalactosaminide alpha-2,6-sialyltransferase 2)
- STARD13 (StAR related lipid transfer domain containing 13)
- STEAP3 (STEAP3 metalloreductase)
- SYNJ2BP (synaptojanin 2 binding protein)
- TMEM184B (transmembrane protein 184B)
- TMEM39B (transmembrane protein 39B)
- TP53BP1 (tumor protein p53 binding protein 1)
- TRIP10 (thyroid hormone receptor interactor 10)
- TRMT13 (tRNA methyltransferase 13)
- TRMT1L (tRNA methyltransferase 1L)
- UAP1L1 (UDP-N-acetylglucosamine pyrophosphorylase 1 like 1)
- WASF3 (WASP family member 3)
- WDR11 (WD repeat domain 11)
- XRCC1 (X-ray repair cross complementing 1)
- ZBTB24 (zinc finger and BTB domain containing 24)
- ZNF107 (zinc finger protein 107)
- ZNF268 (zinc finger protein 268)
- ZNF468 (zinc finger protein 468)
- ZNF623 (zinc finger protein 623)
- ZXDC (ZXD family zinc finger C)
